AC-71-YF45_1uM
Homo sapiens, Harmonizome dataset NIBR DRUG-seq U2OS MoA Box Gene Expression Profiles

Dose=1uM (Novartis)

Set type: drug perturbation
Association: gene-drug perturbation associations by differential expression of gene following drug perturbation
Measurement: gene expression by RNA-seq

Increased expression (41):
- RPS29 (ribosomal protein S29)
- RPS21 (ribosomal protein S21)
- RPS16 (ribosomal protein S16)
- RPLP1 (ribosomal protein lateral stalk subunit P1)
- HMGA1 (high mobility group AT-hook 1)
- MT2A (metallothionein 2A)
- MYL2 (myosin light chain 2)
- COX8A (cytochrome c oxidase subunit 8A)
- RPLP2 (ribosomal protein lateral stalk subunit P2)
- RPL38 (ribosomal protein L38)
- RPL37A (ribosomal protein L37a)
- ZNRD2 (zinc ribbon domain containing 2)
- TGM2 (transglutaminase 2)
- UBC (ubiquitin C)
- SHC1 (SHC adaptor protein 1)
- RPS14 (ribosomal protein S14)
- UBB (ubiquitin B)
- ZNHIT1 (zinc finger HIT-type containing 1)
- RPS28 (ribosomal protein S28)
- RPS27 (ribosomal protein S27)
- EIF5AL1 (eukaryotic translation initiation factor 5A like 1)
- MBOAT7 (membrane bound acylglycerophosphatidylinositol O-acyltransferase MBOAT7)
- TIMP1 (TIMP metallopeptidase inhibitor 1)
- RPL18A (ribosomal protein L18a)
- PARK7 (Parkinsonism associated deglycase)
- SNRPB (small nuclear ribonucleoprotein polypeptides B and B1)
- RPL39 (ribosomal protein L39)
- ROMO1 (reactive oxygen species modulator 1)
- RPS10 (ribosomal protein S10)
- SCARF1 (scavenger receptor class F member 1)
- TNNI3 (troponin I3, cardiac type)
- TMEM109 (transmembrane protein 109)
- RHOF (ras homolog family member F, filopodia associated)
- KISS1 (KiSS-1 metastasis suppressor)
- BUD31 (BUD31 spliceosome associated protein)
- ZNF90 (zinc finger protein 90)
- NDUFA11 (NADH:ubiquinone oxidoreductase subunit A11)
- RPL37 (ribosomal protein L37)
- ATOX1 (antioxidant 1 copper chaperone)
- MPG (N-methylpurine DNA glycosylase)
- CENPX (centromere protein X)

Decreased expression (73):
CLPTM1L, PRDX3, DHCR7, ERG28, ACTG1, MSMO1, MPC2, LOC102724023, FSTL1, SCD, HMGCS1, TPM1, RPS4X, RPE, RACGAP1, NUP42, MAB21L4, TMSB4X, TARDBP, TXNL4A, POTEF, AP1M2, SFPQ, INSIG1, YBX1,
PANK3, TMEM37, DHRS2, PTMA, CALM1, GNAS, SLC35B1, AKT1, JUND, PGAM4, IDI1, STT3B, NME4, NCF2, SRSF8, RHOB, MYL9, ARHGEF17, CDC42EP3, GLYAT, ZMPSTE24, PMVK, STK24, EPHB2, NADK,
SNRNP27, GGNBP2, GMFB, TPX2, JPT1, NCOA1, ZHX1, UBL3, RABEP1, IQCB1, ERO1A, EEF1A1, YBX3, TPT1, EXOSC3, GCDH, DROSHA, ARMC7, CNN1, SH3D19, TRAPPC10, HNRNPM, GTF2A2
